# AC-53-OM41_0.1uM

Organism: Homo sapiens
Source: Harmonizome dataset NIBR DRUG-seq U2OS MoA Box Gene Expression Profiles
Set type: drug perturbation
Association: gene-drug perturbation associations by differential expression of gene following drug perturbation
Measurement: gene expression by RNA-seq

Dose=0.1uM, Prucalopride, 5-HT4 Agonists targeting HTR4 (Novartis, 3052762)

Increased expression (2):
- LSM7 (LSM7 homolog, U6 small nuclear RNA and mRNA degradation associated)
- JPT1 (Jupiter microtubule associated homolog 1)

Link: https://pubchem.ncbi.nlm.nih.gov/compound/3052762
